Berberine (chloride hydrate)_RKO
Homo sapiens, Harmonizome dataset Tahoe Therapeutics Tahoe 100M Perturbation Atlas

Berberine (chloride hydrate) perturbation in RKO cell line (Tahoe Therapeutics)

Set type: drug perturbation
Association: gene-drug perturbation associations by differential expression of gene following drug perturbation
Measurement: gene expression by RNA-seq

Increased expression (100):
- PABPC1 (poly(A) binding protein cytoplasmic 1)
- HSP90B1 (heat shock protein 90 beta family member 1)
- NAV3 (neuron navigator 3)
- HDAC9 (histone deacetylase 9)
- HSP90AB1 (heat shock protein 90 alpha family class B member 1)
- SET (SET nuclear proto-oncogene)
- ZNF438 (zinc finger protein 438)
- SEMA3A (semaphorin 3A)
- HSP90AA1 (heat shock protein 90 alpha family class A member 1)
- FRMD4A (FERM domain containing 4A)
- FRMD6 (FERM domain containing 6)
- DNAJC5 (DnaJ heat shock protein family (Hsp40) member C5)
- NPM1 (nucleophosmin 1)
- PBX3 (PBX homeobox 3)
- NAP1L1 (nucleosome assembly protein 1 like 1)
- HSPA5 (heat shock protein family A (Hsp70) member 5)
- PDIA3 (protein disulfide isomerase family A member 3)
- ARHGAP22 (Rho GTPase activating protein 22)
- NABP1 (nucleic acid binding protein 1)
- CANX (calnexin)
- DLC1 (DLC1 Rho GTPase activating protein)
- RPS6 (ribosomal protein S6)
- RPS2 (ribosomal protein S2)
- HSPD1 (heat shock protein family D (Hsp60) member 1)
- POTEF (POTE ankyrin domain family member F)
- EXT1 (exostosin glycosyltransferase 1)
- PPP1R15A (protein phosphatase 1 regulatory subunit 15A)
- EIF3A (eukaryotic translation initiation factor 3 subunit A)
- HNRNPU (heterogeneous nuclear ribonucleoprotein U)
- RPS12 (ribosomal protein S12)
- MAPKAP1 (MAPK associated protein 1)
- HSPA9 (heat shock protein family A (Hsp70) member 9)
- GOLGA4 (golgin A4)
- JMJD1C (jumonji domain containing 1C)
- SMURF2 (SMAD specific E3 ubiquitin protein ligase 2)
- TPM4 (tropomyosin 4)
- GBE1 (1,4-alpha-glucan branching enzyme 1)
- SAMD4A (sterile alpha motif domain containing 4A)
- P4HB (prolyl 4-hydroxylase subunit beta)
- ELL2 (elongation factor for RNA polymerase II 2)
- ENO1 (enolase 1)
- ASPH (aspartate beta-hydroxylase)
- CUX1 (cut like homeobox 1)
- SERBP1 (SERPINE1 mRNA binding protein 1)
- ANTXR2 (ANTXR cell adhesion molecule 2)
- ITPR2 (inositol 1,4,5-trisphosphate receptor type 2)
- PGK1 (phosphoglycerate kinase 1)
- ATAD2 (ATPase family AAA domain containing 2)
- FNDC3B (fibronectin type III domain containing 3B)
- TPM3 (tropomyosin 3)
- KRR1 (KRR1 small subunit processome component)
- RPL3 (ribosomal protein L3)
- LAMB3 (laminin subunit beta 3)
- EPRS1 (glutamyl-prolyl-tRNA synthetase 1)
- ZBTB20 (zinc finger and BTB domain containing 20)
- UAP1 (UDP-N-acetylglucosamine pyrophosphorylase 1)
- BPTF (bromodomain PHD finger transcription factor)
- SETX (senataxin)
- KTN1 (kinectin 1)
- CDC42BPA (CDC42 binding protein kinase alpha)
- MMAB (metabolism of cobalamin associated B)
- APLP2 (amyloid beta precursor like protein 2)
- PDIA6 (protein disulfide isomerase family A member 6)
- CRIM1 (cysteine rich transmembrane BMP regulator 1)
- ADAMTS6 (ADAM metallopeptidase with thrombospondin type 1 motif 6)
- SLC4A7 (solute carrier family 4 member 7)
- MTHFD1L (methylenetetrahydrofolate dehydrogenase (NADP+ dependent) 1 like)
- GDI2 (GDP dissociation inhibitor 2)
- INTS6 (integrator complex subunit 6)
- MAST4 (microtubule associated serine/threonine kinase family member 4)
- TTR (transthyretin)
- MORF4L2 (mortality factor 4 like 2)
- AKAP9 (A-kinase anchoring protein 9)
- SUPT3H (SPT3 homolog, SAGA and STAGA complex component)
- KPNB1 (karyopherin subunit beta 1)
- PA2G4 (proliferation-associated 2G4)
- IARS1 (isoleucyl-tRNA synthetase 1)
- GOLGB1 (golgin B1)
- DGKI (diacylglycerol kinase iota)
- SIPA1L1 (signal induced proliferation associated 1 like 1)
- FLNB (filamin B)
- VMP1 (vacuole membrane protein 1)
- MCL1 (MCL1 apoptosis regulator, BCL2 family member)
- BNC2 (basonuclin zinc finger protein 2)
- GALNT18 (polypeptide N-acetylgalactosaminyltransferase 18)
- NRDC (nardilysin convertase)
- SRRM2 (serine/arginine repetitive matrix 2)
- PRKCE (protein kinase C epsilon)
- ASAP2 (ArfGAP with SH3 domain, ankyrin repeat and PH domain 2)
- HMGA2 (high mobility group AT-hook 2)
- AKAP12 (A-kinase anchoring protein 12)
- BTBD9 (BTB domain containing 9)
- DNAJA1 (DnaJ heat shock protein family (Hsp40) member A1)
- XPC (XPC complex subunit, DNA damage recognition and repair factor)
- ZCCHC7 (zinc finger CCHC-type containing 7)
- SLC38A1 (solute carrier family 38 member 1)
- HNRNPC (heterogeneous nuclear ribonucleoprotein C)
- PITPNC1 (phosphatidylinositol transfer protein cytoplasmic 1)
- ASCC3 (activating signal cointegrator 1 complex subunit 3)
- HM13 (histocompatibility minor 13)

Decreased expression (100):
- GAPDH (glyceraldehyde-3-phosphate dehydrogenase)
- ACTG1 (actin gamma 1)
- MT2A (metallothionein 2A)
- RPS21 (ribosomal protein S21)
- RPL8 (ribosomal protein L8)
- TMSB10 (thymosin beta 10)
- RPLP2 (ribosomal protein lateral stalk subunit P2)
- RPL35A (ribosomal protein L35a)
- TPT1 (tumor protein, translationally-controlled 1)
- RPL32 (ribosomal protein L32)
- KDM3A (lysine demethylase 3A)
- RPL34 (ribosomal protein L34)
- RPLP1 (ribosomal protein lateral stalk subunit P1)
- S100A2 (S100 calcium binding protein A2)
- HMGA1 (high mobility group AT-hook 1)
- RPL36 (ribosomal protein L36)
- RPL19 (ribosomal protein L19)
- TIMP1 (TIMP metallopeptidase inhibitor 1)
- USP3 (ubiquitin specific peptidase 3)
- RPL12 (ribosomal protein L12)
- SBF2 (SET binding factor 2)
- RPLP0 (ribosomal protein lateral stalk subunit P0)
- PRRC2B (proline rich coiled-coil 2B)
- RPS4X (ribosomal protein S4 X-linked)
- RPL13A (ribosomal protein L13a)
- RPL7A (ribosomal protein L7a)
- RPL23 (ribosomal protein L23)
- RPS19 (ribosomal protein S19)
- ERO1A (endoplasmic reticulum oxidoreductase 1 alpha)
- HLA-C (major histocompatibility complex, class I, C)
- PPP2R2A (protein phosphatase 2 regulatory subunit Balpha)
- RPL38 (ribosomal protein L38)
- RPS23 (ribosomal protein S23)
- RPS24 (ribosomal protein S24)
- BHLHE40 (basic helix-loop-helix family member e40)
- MARCHF6 (membrane associated ring-CH-type finger 6)
- RPL28 (ribosomal protein L28)
- LOC112694756 (uncharaterized LOC112694756)
- POLR2A (RNA polymerase II subunit A)
- RPS11 (ribosomal protein S11)
- RPS16 (ribosomal protein S16)
- PHIP (PHIP subunit of CUL4-Ring ligase complex)
- PFN1 (profilin 1)
- STAU1 (staufen double-stranded RNA binding protein 1)
- RAB7A (RAB7A, member RAS oncogene family)
- EIF4A1 (eukaryotic translation initiation factor 4A1)
- RNF168 (ring finger protein 168)
- SPRED2 (sprouty related EVH1 domain containing 2)
- RBM39 (RNA binding motif protein 39)
- RPL36A (ribosomal protein L36a)
- OLA1 (Obg like ATPase 1)
- S100A9 (S100 calcium binding protein A9)
- RPS15 (ribosomal protein S15)
- LY6E (lymphocyte antigen 6 family member E)
- RPS29 (ribosomal protein S29)
- RPL35 (ribosomal protein L35)
- ARL6IP1 (ARL6 interacting reticulophagy regulator 1)
- G2E3 (G2/M-phase specific E3 ubiquitin protein ligase)
- UBE2D3 (ubiquitin conjugating enzyme E2 D3)
- ATP5F1B (ATP synthase F1 subunit beta)
- CAP1 (cyclase associated actin cytoskeleton regulatory protein 1)
- RPS25 (ribosomal protein S25)
- OGA (O-GlcNAcase)
- RPL27A (ribosomal protein L27a)
- MT1X (metallothionein 1X)
- CDK17 (cyclin dependent kinase 17)
- FHIT (fragile histidine triad diadenosine triphosphatase)
- CD68 (CD68 molecule)
- EIF3H (eukaryotic translation initiation factor 3 subunit H)
- ATP13A3 (ATPase 13A3)
- HNRNPH1 (heterogeneous nuclear ribonucleoprotein H1)
- SPRY4 (sprouty RTK signaling antagonist 4)
- HLA-B (major histocompatibility complex, class I, B)
- RPL23A (ribosomal protein L23a)
- RPS13 (ribosomal protein S13)
- NAMPT (nicotinamide phosphoribosyltransferase)
- CELF1 (CUGBP Elav-like family member 1)
- RPS5 (ribosomal protein S5)
- TNFRSF10D (TNF receptor superfamily member 10d)
- NFKBIZ (NFKB inhibitor zeta)
- ARPC1A (actin related protein 2/3 complex subunit 1A)
- CAMTA1 (calmodulin binding transcription activator 1)
- CAPRIN2 (caprin family member 2)
- BIRC6 (baculoviral IAP repeat containing 6)
- AFF4 (ALF transcription elongation factor 4)
- G0S2 (G0/G1 switch 2)
- B4GALT5 (beta-1,4-galactosyltransferase 5)
- TPI1 (triosephosphate isomerase 1)
- RPL36AL (ribosomal protein L36a like)
- FAU (FAU ubiquitin like and ribosomal protein S30 fusion)
- COPS2 (COP9 signalosome subunit 2)
- NSMAF (neutral sphingomyelinase activation associated factor)
- HSF1 (heat shock transcription factor 1)
- XPO7 (exportin 7)
- CSNK2A2 (casein kinase 2 alpha 2)
- KIF20B (kinesin family member 20B)
- ZMYM2 (zinc finger MYM-type containing 2)
- FAR1 (fatty acyl-CoA reductase 1)
- MTF2 (metal response element binding transcription factor 2)
- ARPC2 (actin related protein 2/3 complex subunit 2)
